# NFIA

Organism: Homo sapiens
Source: Harmonizome dataset CM4AI KOLF21J CRISPRi Gene Perturbation Atlas
Set type: gene perturbation
Association: gene-gene perturbation associations by differential expression of gene A following perturbation of gene B
Measurement: gene expression by RNA-seq

nuclear factor I/A. This gene encodes a member of the NF1 (nuclear factor 1) family of transcription factors. Multiple transcript variants encoding different isoforms have been found for this gene. [provided by RefSeq, Sep 2011] (NCBI Entrez Gene Database, 4774)

Increased expression (240):
MAGEB1, SIX1, TMPRSS11D, SELPLG, SLC6A4, USP26, OR1I1, SDR9C7, CD1D, AKR1C2, MUC1, GJA9, PIGZ, CFAP99, TMIE, ARL5C, PCDHA3, SCRG1, ACOT4, ACTL10, PVRIG, OR2A25, FPR2, PCDHB9, BTLA,
DGAT2L6, C11orf87, ADGB, PRSS36, SPDYE11, S100A1, SPINK14, CHD6, CLEC14A, HLA-DPA1, CHRNB4, TNFAIP3, C19orf67, SYNJ2BP, AZGP1, SPDYE4, SKOR2, ELSPBP1, UCP1, CSTL1, DSG3, ASB10, LOC124900192, PANO1, SAXO5,
TLE7, SLC7A13, TMOD4, HAO2, TRPC7, MGAT4D, OTOR, FMO2, C9orf43, CEACAM5, CPHXL2, CCDC187, GREP1, PVALEF, H3-7, TMEM238L, FYB2, AKAIN1, PEAK3, ALKAL1, WDR97, CPLANE2, RSPH4A, IGSF22, MYEOV,
PIWIL1, RASAL3, LYLDT1, ZAN, SH3TC2, MYH15, KCNAB3, HAP1, ANXA13, C3orf80, EXOC3L4, UTS2, TMEM196, ATP4B, ABCA8, GATA6, LEKR1, PRDM7, CSAG2, HNF1B, GDF9, SAMD15, NXPE1, PRAM1, AQP8,
CLRN1, CXCR2, HSPA1L, IL21R, BPIFB1, SULT2A1, CLEC4F, LIME1, KLK11, BTNL2, HUS1B, OR56A4, TMIGD2, IFIH1, BOLL, PMP2, APOF, BAIAP3, AKR1B15, F10, GRIN1, RNF112, FBXO47, SVOP, SLC25A34,
TSPAN19, WNT10B, MEPE, ADAM18, GBX2, GOLGA8R, CCDC177, RAD9B, CFP, MYLK2, IDI2, UBXN10, LY96, ARL13A, ZGLP1, ACSBG2, MORN5, PDCD1LG2, DMRT1, PRSS33, NT5C1B, ZIM2, ZMYND12, KCNH4, MT1M,
MYOZ2, ZBED6, WNT5B, PRSS22, OR10G3, SYTL4, LRRC38, GPR179, SLCO1C1, RASGRF1, HIGD1C, IL33, PSORS1C1, FXYD3, LPAR5, MNX1, FAM25C, ABCA10, TECRL, AHSG, CCDC87, ANKRD30B, RNASE9, PLGLB1, PITPNM3,
ZNF581, GPR155, IKZF1, TMEM232, IRAG1, CAPRIN2, SLC22A1, IFI35, PDCL3, SPHK2, NUDT22, ATP6V1C1, ABAT, TRPT1, SUV39H2, H1-2, SLC35F5, PPIP5K1, EXD1, RXRA, INHBA, NRSN1, ITPRID1, STAG3, PPP1R13L,
SPIRE1, UBE2N, ATP2B4, PRDX4, ATP7B, ATP8B2, VPS37A, C2CD2, C1S, RPL13, VCPKMT, DHX57, CHTOP, C1QTNF6, EPC1, PTBP2, ZHX1, LRRC37A2, CYTH3, EPHX3, GTF2IRD2, GNL2, ABITRAM, CCDC125, CDT1,
SZRD1, NIBAN2, TNFAIP8L2-SCNM1, TAS2R4, ARL8A, RBL1, TEAD1, TTPAL, ARHGAP17, LZTS1, PGAP3, GATD3, CHD3, ZDHHC21, USP47

Decreased expression (100):
- SGCG (sarcoglycan gamma)
- DUSP15 (dual specificity phosphatase 15)
- KRT222 (keratin 222)
- NUTM1 (NUT midline carcinoma family member 1)
- LBP (lipopolysaccharide binding protein)
- IGFBP7 (insulin like growth factor binding protein 7)
- SRRM5 (serine/arginine repetitive matrix 5)
- GP1BA (glycoprotein Ib platelet subunit alpha)
- UBA7 (ubiquitin like modifier activating enzyme 7)
- PIK3C2G (phosphatidylinositol-4-phosphate 3-kinase catalytic subunit type 2 gamma)
- TLCD2 (TLC domain containing 2)
- NFE2 (nuclear factor, erythroid 2)
- FABP12 (fatty acid binding protein 12)
- SLC8A2 (solute carrier family 8 member A2)
- C8orf74 (chromosome 8 open reading frame 74)
- TMEM82 (transmembrane protein 82)
- MTURN (maturin, neural progenitor differentiation regulator homolog)
- ATAD3C (ATPase family AAA domain containing 3C)
- OR10A2 (olfactory receptor family 10 subfamily A member 2)
- NPPC (natriuretic peptide C)
- WFDC2 (WAP four-disulfide core domain 2)
- PRPH (peripherin)
- ABO (ABO, alpha 1-3-N-acetylgalactosaminyltransferase and alpha 1-3-galactosyltransferase)
- TNFRSF11B (TNF receptor superfamily member 11b)
- ILDR1 (immunoglobulin like domain containing receptor 1)
- LGALS14 (galectin 14)
- RIN1 (Ras and Rab interactor 1)
- ARHGAP40 (Rho GTPase activating protein 40)
- CCNA1 (cyclin A1)
- PNMA8B (PNMA family member 8B)
- CER1 (cerberus 1, DAN family BMP antagonist)
- PEBP4 (phosphatidylethanolamine binding protein 4)
- TAMALIN (trafficking regulator and scaffold protein tamalin)
- ZNF853 (zinc finger protein 853)
- CNTN5 (contactin 5)
- TNFRSF10C (TNF receptor superfamily member 10c)
- TRIL (TLR4 interactor with leucine rich repeats)
- EBF1 (EBF transcription factor 1)
- AFAP1 (actin filament associated protein 1)
- SH3YL1 (SH3 and SYLF domain containing 1)
- IFITM1 (interferon induced transmembrane protein 1)
- NFIA (nuclear factor I A)
- TMEM60 (transmembrane protein 60)
- VASN (vasorin)
- FGFR3 (fibroblast growth factor receptor 3)
- CNTN2 (contactin 2)
- KIAA0825 (KIAA0825)
- CACNB1 (calcium voltage-gated channel auxiliary subunit beta 1)
- LRSAM1 (leucine rich repeat and sterile alpha motif containing 1)
- POGK (pogo transposable element derived with KRAB domain)
- UBE3C (ubiquitin protein ligase E3C)
- BNIP3L (BCL2 interacting protein 3 like)
- TBC1D30 (TBC1 domain family member 30)
- RAMP3 (receptor activity modifying protein 3)
- SEMA3B (semaphorin 3B)
- DEPDC7 (DEP domain containing 7)
- SURF1 (SURF1 cytochrome c oxidase assembly factor)
- HLA-DQB1 (major histocompatibility complex, class II, DQ beta 1)
- TASOR (transcription activation suppressor)
- TUBB2A (tubulin beta 2A class IIa)
- MDH2 (malate dehydrogenase 2)
- SEC13 (SEC13 homolog, nuclear pore and COPII component)
- LRRTM4 (leucine rich repeat transmembrane neuronal 4)
- CYTH1 (cytohesin 1)
- HSPA14 (heat shock protein family A (Hsp70) member 14)
- H2AC21 (H2A clustered histone 21)
- EDF1 (endothelial differentiation related factor 1)
- IFNAR2 (interferon alpha and beta receptor subunit 2)
- RAC1 (Rac family small GTPase 1)
- SLC25A29 (solute carrier family 25 member 29)
- DNAH14 (dynein axonemal heavy chain 14)
- CYB5B (cytochrome b5 type B)
- SYPL2 (synaptophysin like 2)
- HTR1A (5-hydroxytryptamine receptor 1A)
- SPRY3 (sprouty RTK signaling antagonist 3)
- HLA-DRB1 (major histocompatibility complex, class II, DR beta 1)
- DNAJC25 (DnaJ heat shock protein family (Hsp40) member C25)
- RGMA (repulsive guidance molecule BMP co-receptor a)
- ABCA7 (ATP binding cassette subfamily A member 7)
- BBOX1 (gamma-butyrobetaine hydroxylase 1)
- CHMP1A (charged multivesicular body protein 1A)
- EDA2R (ectodysplasin A2 receptor)
- RBM7 (RNA binding motif protein 7)
- PLK5 (polo like kinase 5 (inactive))
- IDNK (IDNK gluconokinase)
- HSD17B8 (hydroxysteroid 17-beta dehydrogenase 8)
- APBB2 (amyloid beta precursor protein binding family B member 2)
- KIF11 (kinesin family member 11)
- SLC35B2 (solute carrier family 35 member B2)
- RPS9 (ribosomal protein S9)
- SNX16 (sorting nexin 16)
- ASAP2 (ArfGAP with SH3 domain, ankyrin repeat and PH domain 2)
- TFDP2 (transcription factor Dp-2)
- RMND1 (required for meiotic nuclear division 1 homolog)
- DYNLRB1 (dynein light chain roadblock-type 1)
- ABRACL (ABRA C-terminal like)
- MAP3K9 (mitogen-activated protein kinase kinase kinase 9)
- SYTL2 (synaptotagmin like 2)
- PAIP2B (poly(A) binding protein interacting protein 2B)
- TSFM (Ts translation elongation factor, mitochondrial)
